# nasopharynx carcinoma DOID-9261 human GSE12452 sample 775

Organism: Homo sapiens
Source: Enrichr library Disease Perturbations from GEO
Set type: genes differentially expressed in disease samples or models against controls
Resource: http://www.ncbi.nlm.nih.gov/geo/

Up-regulated or higher (227):
AACSP1, ADAM1A, ADAM23, ADAMDEC1, ADGRG7, ANKRD22, ANKRD29, ANLN, APOC1, ARL14, ARNT2, ASB9, ATAD2, BEX3, BRIP1, BST2, BTN3A3, BUB1B, C1QA, C1QB, C1QC, C3AR1, C6orf141, CCL18, CCL2,
CCL3, CCL4, CCL5, CCL8, CCNB1, CCNE2, CCR2, CCR5, CD14, CD163, CDK4, CENPE, CENPF, CENPH, CENPK, CENPU, CENPW, CEP55, CHN1, CKS1B, CKS2, CMPK2, COL15A1, COL1A2, COL3A1,
COL4A1, COL4A2, COL5A2, COL6A3, CRTAM, CTHRC1, CTPS1, CTSC, CTSL, CXCL10, CXCL11, CXCL3, CXCL9, CXCR6, DDX60, DEPDC1B, DLEU2, DLGAP5, DNA2, DONSON, DTL, EPCAM, EPSTI1, EZH2, FASTKD1,
FCGR1BP, FCGR3B, FJX1, FLJ45482, FMO3, FN1, FUNDC1, FZD7, GALNT11, GBP1, GBP5, GC, GHR, GINS1, GJA1, GMNN, GNLY, GORAB, GPR171, GPX8, GRB14, GREM1, GZMA, GZMB, GZMH,
HERC5, HOXC6, ID2, ID2B, IFI44, IFI44L, IFI6, IFIT1, IFIT3, IFNG, IGSF6, IL13RA2, ILF2, INHBA, INSM1, ISG15, KCTD3, KIF11, KIF14, KIF15, KIF18A, KIF18B, KLRC1, KNTC1, LAMB1,
LGALS1, LHX2, LINC01619, LOC100288985, LOC100507286, LOC389831, LUM, MAD2L1, MAP3K21, MASTL, MCM10, MELK, MINPP1, MMP1, MMP12, MMP3, MNDA, MRC1, MS4A4A, MSH2, MTERF3, MX1, MYBPC1, NCAPG, NDC80,
NEMP1, NFE2L3, NKG7, NLRP7, NME1, NPL, NREP, NUF2, OIP5, OLFM4, OVOS2P, PANK1, PAPSS2, PARPBP, PBK, PCNA, PCOLCE2, PLA2G4A, PLA2G7, PNPT1, POLE2, POSTN, PRC1, PSPH, PTGS2,
RACGAP1, RAD51AP1, RAN, RBBP8, RCN1, ROBO1, RRM2, RSAD2, RUMY4, SAMD9L, SELE, SERPING1, SLC39A10, SLCO5A1, SMC2, SOSTDC1, SPARC, STAT1, SULF1, SYNPO2, TAF1A, TARP, TMA16, TMEM200A, TMEM38B,
TNFAIP6, TNFRSF11B, TNFSF15, TNFSF4, TOP2A, TPX2, TTK, TYROBP, UBE2T, UHRF1, UNG, USP18, VANGL2, VASH2, VCAN, VRK2, XAF1, XKR4, XPOT, ZBED3, ZIC2, ZNF260, ZNF322P1, ZNF367, ZNF84,
ZNRF3, ZWINT

Down-regulated or lower (373):
ABCA13 ADGB ADGRF1 ADH1C ADH7 ADIRF AGBL2 AGR2 AGR3 AHNAK2 AKAP14 AKR1B10 AKR1C2 AKR1C3 ALCAM ALDH1A1 ALDH1A3 ALDH3A1 AMOTL2 AMY1A ANKRD35 ANXA1 ANXA3 ANXA9 APOBEC3A
AQP3 ARHGEF34P ARMC3 ATP12A B3GNT7 BACE2 BANK1 BICDL2 BPIFB1 C11orf52 C11orf97 C19orf33 C1orf116 C1orf87 C7orf57 CALML5 CAPN14 CAPS CAPSL CATSPERD CCDC17 CCDC190 CCDC74B CCDC78 CCDC80
CCDC81 CCN2 CD19 CD1C CD55 CD59 CDC42EP5 CDHR3 CEACAM5 CEACAM6 CES1 CETN2 CFAP126 CFAP184 CFAP206 CFAP210 CFAP251 CFAP263 CFAP276 CFAP299 CFAP300 CFAP45 CFAP52 CFAP53 CFAP70
CFAP90 CFAP95 CFAP96 CH25H CHL1 CHST6 CHST9 CIMAP3 CIMIP1 CKB CLCA4 CLDN10 CLDN23 CLDN3 CLIC3 CLIC6 CLU CNFN COXFA4L3 CP CRCT1 CRIP1 CRNN CSTA CXCL1
CXCL17 CYP2B7P CYP4B1 CYP4X1 CYSRT1 DAW1 DHCR24 DHRS9 DMKN DNAAF6 DNAH12 DNAH5 DNAH9 DNAI2 DNAI3 DNAI4 DNAI7 DNAJA4 DNALI1 DNER DRC1 DRC10 DRC12 DUOX2 DYDC2
DYNLRB2 DYNLT5 ECRG4 EFHB ELF3 ELL3 ENKUR EP300-AS1 EPHA2 EPHX3 ERICH3 ERICH5 EVA1C EYA1 F3 FAM216B FAM221A FAM3B FAM3D FAM81B FANK1 FBXO15 FCRL4 FHL2 FKBP1B
GABRP GBP6 GCLM GCNT3 GDA GDPD3 GGT6 GJB6 GNE GON7 GPRC5A GRAMD1C GRHL3 GSKIP GSTA1 GSTA3 H19 H2AC19 H2BC21 HEBP2 HLF HOATZ HS3ST6 HSPB8 ID1
IER3 IFFO2 IL1R2 IL20RB IL33 IMPA2 IQUB KCNE1 KCNRG KLF5 KRT13 KRT14 KRT15 KRT23 KRT24 KRT4 KRT6A KRT6B KRT6C KRT80 KRTDAP LCN2 LINC01215 LIPH LMO2
LOC100506582 LOC100506777 LOC101927416 LOC439911 LOC728196 LRP11 LRRC10B LRRC34 LRRC46 LTF LYPD3 MAFF MAL MALL MANSC1 MDH1B MEIS2 MEIS3P1 MGLL MLPH MNS1 MOK MORN5 MRAP2 MS4A1
MS4A8 MSLN MSMB MT3 MUC1 MUC15 MUC16 MUC20 MUC4 NBEA NME5 NMU NQO1 NR4A2 ODAD1 ODAD4 OSCP1 OXTR P4HTM PACRG PCP4L1 PCSK5 PDZK1IP1 PFN2 PGCKA1
PI3 PIERCE1 PIGR PLEKHS1 PLS1 PON3 PPL PRDX5 PROM1 PRR15 PRSS23 PSCA PTPRZ1 RAB38 RBM20 RBM24 RHCG RHPN2 RIBC2 RIIAD1 ROPN1L RPTN RRAD RSPH1 RSPH10B
RSPH4A RSPH9 S100A2 S100A8 S100A9 S100P SAA2 SAA4 SAXO2 SCEL SCGB1A1 SCGB2A1 SCIN SCRN1 SCUBE2 SDCBP2 SDR16C5 SERPINB11 SERPINB2 SERPINB7 SH3BGRL2 SLC16A5 SLC16A9 SLC22A16 SLC22A4
SLC27A2 SLC2A10 SLC4A11 SLC6A14 SLPI SMIM22 SMIM5 SNTN SNX31 SNX7 SPA17 SPAG1 SPAG17 SPAG6 SPATA17 SPATA18 SPINK5 SPINK7 SPMIP6 SPRR1A SPRR1B SPRR3 SRD5A3 ST6GALNAC1 STATH
STOML3 SYBU TCL1A TEKT1 TEKT2 TIPE1 TMC4 TMC5 TMEM125 TMEM190 TMEM231 TMEM232 TMEM45B TMPRSS11B TMPRSS11D TMPRSS11E TMPRSS4 TNFRSF21 TP53INP2 TPPP3 TPRG1 TSGA10 TSLP TSPAN1 TSPAN6
TSTD1 TTC29 TTC9 TUBB4B UGT1A10 UGT1A4 UPK1B VILL VPREB3 VSIG2 VWA5A WASIR1 WDR54 WFDC2 WFDC21P ZBBX ZC2HC1C ZG16B ZMYND10 ZMYND12 ZNF185 ZNF667-AS1 ZNF750

Study: GSE12452
